BRD-K25737009_-666_MCF7_6.0_h_40.0_um
Homo sapiens, Harmonizome dataset LINCS L1000 CMAP Signatures of Differentially Expressed Genes for Small Molecules

Set type: small molecule perturbation
Association: gene-small molecule associations by differential expression of gene following small molecule perturbation
Measurement: gene expression by L1000 assay

Increased expression (143):
1060P11.3, AARS1, ARHGEF2, ASNS, ATF3, ATF4, BEX1, BHLHE40, BHLHE41, BRD2, BTG1, CARS1, CCL20, CCNB1IP1, CCNG2, CGRRF1, CLMN, CRISPLD2, CXCL8, CYP1A1, DDIT3, DDIT4, DNAJB1, DNAJB9, DNAJC10,
DUSP1, DUSP4, DUSP5, EDEM1, EIF2AK3, ENC1, ENPP1, FKBP11, FKBP14, FNDC3A, FNDC3B, FOSL2, FOXO3, FTH1, G0S2, GADD45A, GARS1, GFPT1, GLRX, GTPBP2, HERPUD1, HMOX1, HOXA5, HSPA13, HSPA6,
HYOU1, ICAM1, IER3, IFNGR1, IFRD1, IL6ST, ISG20, JUN, KCTD5, KDM3A, KLF9, KLHDC2, KRT7, KYNU, LARP6, LIF, MBNL2, MCL1, MOK, MSLN, MT1F, MYC, NAMPT, NFIL3, NFKBIA,
NRIP1, NUCB2, NUPR1, PAPSS2, PCK2, PLK2, PLPP3, PPP1R15A, PROM1, PSAT1, QKI, RAP1GAP, RARRES1, RBKS, RND3, RRP12, RSRC2, SAT1, SCYL3, SEC24D, SELL, SERP1, SETD5, SFRP4, SHMT2,
SLC16A3, SLC16A4, SLC2A6, SLC3A2, SLC7A11, SNAPC1, SNHG32, SOD2, SOX4, SOX9, SQSTM1, SUCO, SULT1A1, SYNGR3, TAC1, TARS1, TASOR2, TAX1BP1, TBX3, TIMM9, TLR2, TMEM39A, TMF1, TNFAIP2, TNFAIP3,
TNFAIP6, TNFRSF10B, TNFRSF12A, TRIB1, TRIB3, TRIM16, TRIM2, TSC22D1, TSC22D3, TXNIP, TXNL4B, UFM1, UPP1, VEGFA, WARS1, WIPI1, YARS1, ZNF451

Decreased expression (57):
AHNAK2, ALDH5A1, ATF5, ATP1B3, B3GNT1, BCL11A, C1orf116, CALM1, CCNF, CD59, CD81, COCH, COL4A5, CTSV, DDAH1, DPYSL2, EFNB2, FABP5, FST, GAL, GAS2L1, GINS1, GJA1, H2AX, HPGD,
HSPA1A, HSPA8, INSIG1, JAG2, KLK11, KRT14, KRT5, LSS, LYPLA1, MAT2A, MATN2, MBOAT2, NFIB, NMU, OLFM1, PVALB, RSRP1, RTL8C, SC5D, SDC2, SLC16A1, TCF4, TM7SF2, TMEM164, TMSB15A,
TUBA1A, TUBB, TUBB2A, TUBB3, TUBB4B, TYRP1, UCHL1
